# BRD-K75081836_-666_A375_6.0_h_10.0_um

Organism: Homo sapiens
Source: Harmonizome dataset LINCS L1000 CMAP Signatures of Differentially Expressed Genes for Small Molecules
Set type: small molecule perturbation
Association: gene-small molecule associations by differential expression of gene following small molecule perturbation
Measurement: gene expression by L1000 assay

Increased expression (101):
FABP4, PBXIP1, IQGAP2, PAPSS2, KCTD5, ALOX5AP, DSTN, SLC1A3, JUN, MAOB, CXCL13, RPS6KA1, LPCAT1, ANXA6, REEP1, 1060P11.3, HSPA1A, IFI6, PALLD, TSPAN13, NNAT, NLRP2, HBB, LTF, NPR3,
SLC26A2, RHOB, FADS2, GLRX, BCL6, SLC15A2, HPGD, CLU, ATF3, WFS1, RGS2, PLA2G15, NQO2, AQP4, HCLS1, CX3CR1, SLC1A1, G6PD, PLA2G2A, SYNM, CD14, S100A9, PRKAR2B, ALAS1, CHI3L1,
COL1A1, EZR, FYB1, RCAN1, MARCHF2, HSD11B1, TPM2, ACTR2, CYBB, VNN1, IL32, FAM107A, GADD45B, TUBB2A, NCF2, EIF5A, SELL, TYROBP, DRC9, TXNIP, COG5, ABAT, UCP2, SCGB2A2, SRGN,
LAPTM5, CD52, MATN2, HMGCS1, SERPINB9, TLE4, RARRES1, SCGB1D2, PSMB9, FCER1G, GSN, CSRP1, SLC26A3, SAT1, CTSZ, IDI1, S100A8, NOSIP, PEA15, MGST3, MMP7, PIN1, TFF3, ITGB2, SNN,
NFIL3

Decreased expression (57):
- OGT (O-linked N-acetylglucosamine (GlcNAc) transferase)
- DKK1 (dickkopf Wnt signaling pathway inhibitor 1)
- MECOM (MDS1 and EVI1 complex locus)
- GNAS (GNAS complex locus)
- ABL1 (ABL proto-oncogene 1, non-receptor tyrosine kinase)
- PDCD2 (programmed cell death 2)
- NRIP1 (nuclear receptor interacting protein 1)
- THBS1 (thrombospondin 1)
- OXA1L (OXA1L mitochondrial inner membrane insertase)
- TIMM9 (translocase of inner mitochondrial membrane 9)
- USP22 (ubiquitin specific peptidase 22)
- IFRD2 (interferon related developmental regulator 2)
- RNPS1 (RNA binding protein with serine rich domain 1)
- REEP5 (receptor accessory protein 5)
- TFPI2 (tissue factor pathway inhibitor 2)
- GPX2 (glutathione peroxidase 2)
- OBSL1 (obscurin like cytoskeletal adaptor 1)
- KEAP1 (kelch like ECH associated protein 1)
- C2CD5 (C2 calcium dependent domain containing 5)
- GOLGA8A (golgin A8 family member A)
- PDGFC (platelet derived growth factor C)
- SPRY2 (sprouty RTK signaling antagonist 2)
- EXOSC4 (exosome component 4)
- CIAPIN1 (cytokine induced apoptosis inhibitor 1)
- SLC25A6 (solute carrier family 25 member 6)
- PRPS2 (phosphoribosyl pyrophosphate synthetase 2)
- FOSL1 (FOS like 1, AP-1 transcription factor subunit)
- MZT2B (mitotic spindle organizing protein 2B)
- TLCD3A (TLC domain containing 3A)
- JADE2 (jade family PHD finger 2)
- ZMYND11 (zinc finger MYND-type containing 11)
- PLS3 (plastin 3)
- ATF1 (activating transcription factor 1)
- RRS1 (regulator of ribosome synthesis 1)
- LRRC41 (leucine rich repeat containing 41)
- NSMAF (neutral sphingomyelinase activation associated factor)
- HMGA2 (high mobility group AT-hook 2)
- MSLN (mesothelin)
- LSM5 (LSM5 homolog, U6 small nuclear RNA and mRNA degradation associated)
- TM4SF1 (transmembrane 4 L six family member 1)
- PHLDA1 (pleckstrin homology like domain family A member 1)
- HEATR1 (HEAT repeat containing 1)
- CPE (carboxypeptidase E)
- MLLT11 (MLLT11 transcription factor 7 cofactor)
- CNIH1 (cornichon family member 1)
- ALCAM (activated leukocyte cell adhesion molecule)
- NID1 (nidogen 1)
- BEX1 (brain expressed X-linked 1)
- NFKBIA (NFKB inhibitor alpha)
- ANK3 (ankyrin 3)
- VEGFA (vascular endothelial growth factor A)
- TWIST1 (twist family bHLH transcription factor 1)
- CCND1 (cyclin D1)
- NPY1R (neuropeptide Y receptor Y1)
- ZNF512B (zinc finger protein 512B)
- PPIB (peptidylprolyl isomerase B)
- MOK (MOK protein kinase)
